Organism: Homo sapiens
Source: Harmonizome dataset Tahoe Therapeutics Tahoe 100M Perturbation Atlas
Set type: drug perturbation
Association: gene-drug perturbation associations by differential expression of gene following drug perturbation
Measurement: gene expression by RNA-seq

Increased expression (100):
- LAMB3 (laminin subunit beta 3)
- MUC4 (mucin 4, cell surface associated)
- GPRC5A (G protein-coupled receptor class C group 5 member A)
- ITGA2 (integrin subunit alpha 2)
- CTNND1 (catenin delta 1)
- MACF1 (microtubule actin crosslinking factor 1)
- SMAD3 (SMAD family member 3)
- IL1RAP (interleukin 1 receptor accessory protein)
- DSCAM (DS cell adhesion molecule)
- TRIO (trio Rho guanine nucleotide exchange factor)
- AFDN (afadin, adherens junction formation factor)
- B4GALT5 (beta-1,4-galactosyltransferase 5)
- RPS3 (ribosomal protein S3)
- RUNX1 (RUNX family transcription factor 1)
- MAL2 (mal, T cell differentiation protein 2)
- KRT17 (keratin 17)
- EPS8 (EGFR pathway substrate 8, signaling adaptor)
- FRMD5 (FERM domain containing 5)
- NRIP1 (nuclear receptor interacting protein 1)
- HNRNPA1 (heterogeneous nuclear ribonucleoprotein A1)
- OSBPL3 (oxysterol binding protein like 3)
- PLAUR (plasminogen activator, urokinase receptor)
- HIF1A (hypoxia inducible factor 1 subunit alpha)
- MBNL2 (muscleblind like splicing regulator 2)
- KLF6 (KLF transcription factor 6)
- CD59 (CD59 molecule (CD59 blood group))
- BCAR3 (BCAR3 adaptor protein, NSP family member)
- EGFR (epidermal growth factor receptor)
- CALR (calreticulin)
- PLAT (plasminogen activator, tissue type)
- RASA2 (RAS p21 protein activator 2)
- MACC1 (MET transcriptional regulator MACC1)
- EZR (ezrin)
- RPL23 (ribosomal protein L23)
- ARRDC3 (arrestin domain containing 3)
- LPP (LIM domain containing preferred translocation partner in lipoma)
- WWC1 (WW and C2 domain containing 1)
- MYH9 (myosin heavy chain 9)
- SVIL (supervillin)
- ABTB2 (ankyrin repeat and BTB domain containing 2)
- MYO5B (myosin VB)
- FAM107B (family with sequence similarity 107 member B)
- HS3ST1 (heparan sulfate-glucosamine 3-sulfotransferase 1)
- MTAP (methylthioadenosine phosphorylase)
- ARHGEF28 (Rho guanine nucleotide exchange factor 28)
- OGA (O-GlcNAcase)
- RPL26 (ribosomal protein L26)
- MYOF (myoferlin)
- HNRNPH1 (heterogeneous nuclear ribonucleoprotein H1)
- SLTM (SAFB like transcription modulator)
- BCL2L1 (BCL2 like 1)
- ANLN (anillin, actin binding protein)
- MKI67 (marker of proliferation Ki-67)
- RPS12 (ribosomal protein S12)
- CLTC (clathrin heavy chain)
- THBS1 (thrombospondin 1)
- DLG1 (discs large MAGUK scaffold protein 1)
- ARHGAP29 (Rho GTPase activating protein 29)
- ANKRD10 (ankyrin repeat domain 10)
- IGF2BP2 (insulin like growth factor 2 mRNA binding protein 2)
- SPTBN1 (spectrin beta, non-erythrocytic 1)
- KDM3A (lysine demethylase 3A)
- DLC1 (DLC1 Rho GTPase activating protein)
- MYL6 (myosin light chain 6)
- NPEPPS (aminopeptidase puromycin sensitive)
- BACE2 (beta-secretase 2)
- SMC4 (structural maintenance of chromosomes 4)
- HLA-B (major histocompatibility complex, class I, B)
- SRSF5 (serine and arginine rich splicing factor 5)
- NAV2 (neuron navigator 2)
- ASAP1 (ArfGAP with SH3 domain, ankyrin repeat and PH domain 1)
- UBR5 (ubiquitin protein ligase E3 component n-recognin 5)
- ANKRD28 (ankyrin repeat domain 28)
- ABL2 (ABL proto-oncogene 2, non-receptor tyrosine kinase)
- NECTIN2 (nectin cell adhesion molecule 2)
- CELF1 (CUGBP Elav-like family member 1)
- INHBA (inhibin subunit beta A)
- ERBIN (erbb2 interacting protein)
- PPARD (peroxisome proliferator activated receptor delta)
- CASK (calcium/calmodulin dependent serine protein kinase)
- TM4SF1 (transmembrane 4 L six family member 1)
- APP (amyloid beta precursor protein)
- ITGB4 (integrin subunit beta 4)
- DCBLD2 (discoidin, CUB and LCCL domain containing 2)
- LATS2 (large tumor suppressor kinase 2)
- ATP13A3 (ATPase 13A3)
- ZFAND3 (zinc finger AN1-type containing 3)
- STK24 (serine/threonine kinase 24)
- TACSTD2 (tumor associated calcium signal transducer 2)
- DOCK1 (dedicator of cytokinesis 1)
- TMCC1 (transmembrane and coiled-coil domain family 1)
- NCKAP1 (NCK associated protein 1)
- NCEH1 (neutral cholesterol ester hydrolase 1)
- TGM2 (transglutaminase 2)
- ACTN4 (actinin alpha 4)
- USP6NL (USP6 N-terminal like)
- TNFRSF21 (TNF receptor superfamily member 21)
- ANXA11 (annexin A11)
- FGD4 (FYVE, RhoGEF and PH domain containing 4)
- ETV6 (ETS variant transcription factor 6)

Decreased expression (100):
GAPDH INTS6 POTEF FTH1 RPS6 TXNIP APLP2 PARP14 KRT19 SQSTM1 PTMA PKM HSP90B1 PPDPF FTL TMSB4X ZSWIM6 P4HB LY6E EGR1 FN1 TPM4 S100A6 CANX MT2A
ZC3HAV1 TPI1 BTG1 S100A10 HSP90AA1 SP100 VEGFA CD44 LOC102724023 DDX60 VIM B2M CCND1 FOS SKIL SERPINB1 DEK FOSL1 TAPBP LOC112694756 EIF4G2 HSP90AB1 HMGA1 COPB1 MAP3K13
DNAJA1 TIMP2 ACTG1 RBPJ ITGA6 GNAS ATF7IP JARID2 LGALS3BP LRRC23 LYST RPL28 RCOR1 CCNL1 RPS5 RIGI ASPH ATN1 PERP WARS1 HOMER1 IFI27 PDE4D PLOD2 MIDEAS
HSPD1 PDIA3 SULF2 SMCHD1 NSD1 EPB41L5 RRBP1 YWHAZ ATP5F1B HSPH1 G0S2 VDAC1 RPL21 DSTN EGLN3 FHIT FUT8 RPLP1 ERC2 KRT7 MKLN1 MX2 TBL1XR1 OGDH TMEM123

Gene list: Chlorhexidine (diacetate)_Panc 03.27
Chlorhexidine (diacetate) perturbation in Panc 03.27 cell line (Tahoe Therapeutics)
